Organism: Homo sapiens
Source: Enrichr library LINCS L1000 Chem Pert
Set type: genes differentially expressed after treatment with a drug or compound
Resource: https://clue.io/

Up-regulated or higher (87):
ABI2, AKT1, AKT3, AKTIP, ANAPC5, ANK2, ANXA11, API5, ARID1A, AURKA, BAZ2A, BDH2, BICD2, BLNK, BLOC1S1, BTN3A3, C6orf62, CCKAR, CD209, CD24, CDKN2D, COMT, COX7A2, COX7B, CRTC3,
CRY2, CUL5, CWH43, CYSLTR2, DAG1, DAP, DDR2, DRAM1, EDA2R, ERAP1, ETF1, FBXO24, FBXO9, FUBP1, GBE1, GTPBP8, H2BC8, HESX1, IGHM, IL17RC, INVS, ITGB5, ITGB6, LDHC, LILRB3,
LOC145678, MAP2K2, MEIS3P1, MSH6, MTMR7, NBR1, NCK2, NCR3, NPR2, NR0B1, NR0B2, NRCAM, NTRK2, OGFRL1, PKLR, PLXNA1, PMM2, PPP1R14B, PPP1R17, PPP2R5D, PRR5, PSMA7, RAC2, RGS5, RNF34,
RPA1, RRN3, SASH3, SMC1A, SULT1E1, TM4SF1, TMCO1, WNT7A, WSB2, ZNF783, ZNHIT2, ZNHIT6

Down-regulated or lower (58):
KIAA0753, XYLB, CHRNA3, LAMA3, CCDC25, HLA-DMA, CCL18, DHRS7, C1QB, TBXA2R, RAP2A, EFCAB14, AMACR, SZRD1, RAB5A, C14orf93, ATF4, TANK, ICAM3, HEMK1, CACNG4, NTRK2, RAB11FIP2, ELAVL4, CENPS,
BBS4, BHLHE40, CDC14B, PDE4DIP, RRP8, WASHC3, ENPP1, SMNDC1, DNASE1L1, FOXO3, CBFA2T2, CDKN1B, PREPL, ASPH, APMAP, ATP6V0E1, TMEM230, ATOX1, HLA-DRA, TENT4A, PMS2P3, FOXG1, ASXL2, ARMH3, B4GALT7,
C1QA, CUL9, ANKRA2, NUP133, CA14, CACNG5, AKR1A1, EBAG9

Gene list: CPC014 ASC 24H-gr-109-10.0
